# MW-A1-18

Organism: Homo sapiens
Source: Enrichr library LINCS L1000 Chem Pert Consensus Sigs
Set type: genes differentially expressed after treatment with a drug or compound
Resource: https://maayanlab.cloud/sigcom-lincs/#/Download

Up-regulated or higher (248):
CNDP2, COL6A3, IFI44L, CDC45, CCDC47, IKZF1, EHF, TSPAN8, KIT, GLCE, TXN, VRK1, FABP1, HSDL2, CHI3L1, MCM5, ZMPSTE24, KLK11, SOX9, MLC1, RNASE2, CRABP2, BHLHE41, ARHGAP22, CSE1L,
ACSL5, HNRNPA2B1, TCEAL2, IFIT3, CRK, GALNT3, GEMIN4, PLAC8, NDC80, BID, AKIRIN1, DUOX2, NBN, ESR1, NID2, DOK5, WT1, BAX, HTRA1, CXCL5, ACTA2, ACSL4, SFPQ, ZWINT, ZC3HAV1,
HADH, FLNC, ARMCX2, HSPA1A, ENPP1, TIMM22, AZU1, OLFM4, PSMB8, SUSD5, TM9SF3, POLG2, SUV39H1, FCGBP, IFI27, HSD17B2, PDZK1IP1, PPIF, UROD, EYA2, ZFPM2, RNH1, TCERG1, HNMT, ACAT2,
GOLGA8H, KRT23, BOP1, PTHLH, TMED5, ASRGL1, VEGFC, RAB40B, NT5E, SCGB2A1, ALDH3B2, NVL, PRKCA, ADAM28, DNAJB14, PTN, PDIA3, AFP, SEPHS1, SLC7A11, ERLIN1, MAOB, PDGFC, PYCR1, FABP5,
IFIT1, IFI44, SKP2, HSPA5, DEFB1, SORD, SLC22A4, POSTN, CPT1A, SNAI2, MSN, DCLK1, CCNE2, KLK7, GPER1, CALML3, TGFBR3, MMP3, PTX3, FST, SLC5A1, PRRX2, NAV3, CTSG, CREB3L1,
ALOX5AP, DIPK1A, NELL2, FKBP14, FAIM, KCTD12, PNN, RNASET2, BRINP3, PPP2R3C, OGN, CX3CR1, CSTA, ANGPT2, TAOK3, KCNJ16, ANXA10, SLC15A2, ARMCX6, PPP2R5E, GNPDA1, C2CD5, ISOC1, PRTN3, SSPN,
PSMD2, ATAD2, RNASE3, ZEB1, KLK6, PTGS2, CTSO, EVI2A, OXTR, PTPRK, LEPROT, ANXA1, ADO, IL6R, STEAP1, FADD, NEFH, NPM3, CLEC5A, LCN2, NOL11, KLK5, CORO1A, PEG3, PRUNE2,
ZNF721, BMPR1A, SCGB2A2, KCNQ2, DDX39A, SLC6A14, SLC16A3, LTF, IPO13, DEFA6, CFI, EIF4E, FAM120A, SLC44A4, CTNND2, CCL20, TXNL4B, PADI2, IGHMBP2, EPN2, DPYSL3, CANT1, VPS28, KLK10, CHST2,
KCTD5, MARCKSL1, NPEPL1, DEGS1, NUP85, GSTM3, STAG2, PLIN3, PLPPR1, MAGT1, GMPR, PIGR, SLC2A10, PLAAT4, DLK1, CCT2, OLFM1, IL1B, GDF3, AR, ITM2A, CXCL8, CD44, HACD3, TAP1,
EPS8, MATN2, KDM2A, SPINK1, CMTM6, KPNA2, COLEC12, SMTN, BCAS1, HLA-B, COL16A1, FOXL2, LYZ, TF, RRM1, TNFAIP6, PTGDR2, MAMLD1, IGFBP1, CKAP2, SRGN, BAG2, SLC14A1

Down-regulated or lower (246):
ACOT7, ACTB, ACVR1B, ADA, ADH1B, ADIPOQ, AKR1B1, ALDH3A2, AMOTL2, ANKS1A, ANXA3, AQP3, ASAP2, ASPN, ATF3, AUTS2, BEX1, BHLHE40, BICC1, CACNA2D2, CADM1, CAMK2N1, CAST, CCL18, CCN3,
CCNB1IP1, CD163, CD52, CD55, CD79B, CD9, CES1, CHEK1, CHGB, COBLL1, COL11A1, COL2A1, COL4A3, COL9A3, COX7A2L, CPB1, CRIP2, CTSH, CTSZ, CYB5A, CYFIP2, DCPS, DDIT4, DHRS3, DNAJB2,
DRAM1, DSP, DST, DUSP1, DUSP10, DUSP5, EDEM1, EFEMP1, EFHC1, EFNB2, EGFL6, ELMO1, EMP1, ENO2, EPB41L4B, EREG, EZR, F12, F13A1, FABP4, FADS3, FBLN1, FCN3, FGB, FGFR3,
FGG, FKBP1B, FLRT3, FMO2, FOSL2, FZD6, G6PD, GABARAPL1, GABBR1, GAPDH, GAS7, GCH1, GDF15, GNAS, GNG11, GPD1L, GPI, GPRC5A, GRB14, GSTP1, GULP1, HACD2, HEG1, HERPUD1, HOXB6,
HOXB7, ID1, ID3, IGF2BP3, IGFBP2, IL18, IQCB1, IRF6, IRS2, ISG20, KCNK3, KCNS3, KLF5, KRT18, KRT7, KRT81, L1CAM, LBH, LGR5, LIMCH1, LMO3, LTA4H, LUM, MAGEA3, MAGEA6,
MALL, MARCO, MCOLN1, MFAP2, MGST3, MMD, MREG, MRPL33, MS4A1, MTUS1, MYL6B, MYO1B, MYO6, NCOA1, NDRG4, NEDD9, NETO2, NKX2-1, NLRP2, NNMT, NPC2, NPRL2, NPY1R, NRCAM, NRGN,
ODC1, OSBPL10, PAK6, PAX5, PCLO, PCSK1, PDE2A, PDLIM2, PER1, PFKFB3, PFKM, PLD3, PLTP, PLXNA1, PLXNA2, PNKP, POLR1D, PON2, PPFIBP2, PPL, PRELP, PRKAR2B, PRKCH, PRKD2, PRR7,
PTGIS, PTP4A1, QDPR, RAB38, RAB4A, RABAC1, RBM6, RBM7, RBP4, RGS16, RTL8C, S100A10, SCNN1A, SDC4, SEMA3B, SERPING1, SFTPA2, SFTPB, SFTPC, SFTPD, SH3BP5, SH3TC1, SIAH2, SIK1, SLC19A2,
SLC20A1, SLC25A14, SLC2A3, SLC7A7, SLCO2A1, SLCO4A1, SMYD2, SORBS2, SORBS3, SPATS2L, SPINT1, SPINT2, SPTBN1, SRC, STK24, STMN2, STX1A, TAGLN2, TBC1D8, TCEA2, TCIM, TGM2, THOC7, TIMP3, TKT,
TLK2, TMEM106C, TMEM14A, TMEM45A, TNFAIP1, TNNC1, TOX, TPD52, TPD52L1, TRAF5, TRIB3, TSPAN13, UBE2M, UBL3, UGP2, UNC13B, VAMP8, VSIG4, VWA8, WASHC4, ZNF277
